TUBD1
Homo sapiens, Harmonizome dataset LINCS L1000 CMAP CRISPR Knockout Consensus Signatures

tubulin, delta 1.  (NCBI Entrez Gene Database, 51174)

Link: https://ncbi.nlm.nih.gov/gene/51174
Set type: gene perturbation
Association: gene-gene associations by differential expression of gene A following perturbation of gene B
Measurement: gene expression by L1000 assay

Increased expression (249):
S100A8, XIC, SFRP1, S100A9, COQ8A, KRT23, S100A7, PDZK1IP1, NFKBIE, NVL, CSTA, CCL5, SDC1, NIBAN1, KRT7, CHMP4A, CXCL9, AQP3, IL7R, THBS2, GZMK, KCNJ15, SERPINB2, PCNA, TNFAIP3,
DEFB1, PLOD2, JUP, ADM, ABHD4, MMP7, AMIGO2, TMEM45A, CLEC11A, KYNU, KMO, GREM1, IKBKE, RIPK4, GCH1, KLK10, LCN2, DEGS1, G0S2, EPCAM, ECM1, GPNMB, DSP, SMC1A, IL1RN,
KRT15, CCP110, PLAAT4, CCL19, TUFT1, KIAA0930, XPO7, PPP1R1A, TXNIP, LYZ, PLIN1, RAB25, CILP, CISH, ADIPOQ, SERPINB7, MYBL1, INTS6, GMDS, KRT14, CLCA2, NDRG1, HACD2, SH3YL1, HLA-F,
CST6, DCT, PIP, BPHL, CTSV, DDR2, TGFA, GRN, COMP, CEL, PIEZO1, HSPA6, MKNK2, LYST, IGLL1, PSAP, CYP1B1, IER2, PDCD4, PLAAT3, PALMD, SLC38A10, GZMA, BIRC3, AK4,
UPK1B, MAPKAPK3, PYGB, CCL20, CASP2, NT5E, NXN, CALML5, LBH, BSPRY, GPX2, SLC31A2, PIK3CD, KRT18, CLIC3, CROCCP2, C3, PHLDA3, PLXNB2, GNLY, LDLRAP1, CAMK2N1, ALDH1A3, CXCL10, COL15A1,
UCHL3, NUSAP1, PLK1, MFSD1, CTSH, VLDLR, TENT5C, ERLIN1, NAGK, CYP27B1, RHOD, COL10A1, SCGB2A2, F5, CRYBG1, HLA-C, RHCG, SEC61B, SNHG32, STK26, VAMP8, STAT4, KRT17, TACSTD2, EIF5A,
TRIM14, TLCD3A, TNFAIP8, LRRC15, PSMB9, GZMB, P4HB, DIPK1A, ADA, SPINT1, VTCN1, GZMH, FXYD3, MFGE8, HSD11B1, IDO1, FXYD2, DEPP1, CRCT1, HDLBP, NKX3-1, RASGRP1, SPR, HDAC9, NKG7,
CDKN1A, BTG2, RNH1, SLPI, RNF167, MYBL2, ELANE, REG1A, PKD1P1, TIMM22, CDCA4, IPO13, GRB7, DEPTOR, TAP1, PCK2, ELF5, DHRS1, RDH11, RFNG, DPEP1, GPX1, H1-10, DCXR, VEGFA,
MPHOSPH6, PSPC1, KLF11, CCR2, TECR, CST7, HIP1R, TFAP2C, SCMH1, RPS27L, KDM6A, COMT, JAG2, KLRK1, RASAL1, ATOX1, UPP1, GRB14, BCAP31, WT1, CITED2, NANS, CYP24A1, GABRP, PTGER3,
ZCCHC14, ADGRG6, IDH2, FBXO28, PRP4K, KRT5, E2F2, TOX3, VPS4B, HOMER3, FNDC3B, DMBT1, CFB, BTG1, FAM111A, PRF1, UBAP2, LTB, MMP15, MAL, TMEM40, CARHSP1, BHMT, PPP1R7

Decreased expression (250):
RELB, SELENOP, ANOS1, CXCL14, NTRK2, EIF1AY, RHOBTB3, ACOT9, EMP1, PMP2, ATP1A2, ADI1, AQP4, SLC26A3, GPM6B, AOC1, RNASE1, FCGBP, MSX1, CLCA1, HPGD, ATP8A1, FRZB, MT1M, GFAP,
SPRY1, CDK5R1, PCSK1, SATB2, MAP7, SLC26A2, FAM107A, STMN2, IL13RA2, SPRY2, PTPRN2, NEFH, BAALC, NEFM, FAR2, KDM5D, COLEC12, ABCA8, GAP43, TSPAN7, COL3A1, NAA15, SPINK4, PLP1, NPTX2,
CTNNA2, SPON1, MET, RUBCNL, SNAP25, RGS1, DCLK1, GRIA2, GPR37, EDN3, TMEM176B, ZG16, ID1, HEY1, YWHAH, ALOX5AP, ADIRF, SPARCL1, CLIC5, EFNB2, MEN1, CNTNAP2, PLPP3, SYT1, RIMS3,
LAPTM5, YTHDF1, TSPAN8, MUC2, MEOX2, GPM6A, PLA2G2A, KRAS, ID3, C1QA, MS4A4A, RGS5, ANXA3, PON2, HEPH, IGFBP4, MAP2K6, CDC42, IFT57, MAOB, DOK5, KLF7, FOXF1, HSPB8, SLC2A5,
SLC38A1, KIF5B, NECTIN3, EZR, CDH11, ZEB1, NFATC3, AGR2, MAN2A1, ASCL1, SAMSN1, OXA1L, CHI3L2, DDX11, MYBPC1, LGI1, SEMA6A, BEX1, SIRT3, WLS, TUBB2B, RUFY3, TP53I3, TMSB15A, RPS4Y1,
MPPED2, MPC2, SPATS2L, HMGCS2, UGT2B17, SRI, TRIM36, NAMPT, ACTC1, SFTPB, ACSL5, DNAJB6, NDP, MECOM, MS4A12, AGT, ARMCX2, CPE, AK5, OLFML3, NOVA1, RNASE6, CRK, ADORA2B, IQGAP2,
AHR, OLFM4, ACTB, CCN2, ARPP21, CHN1, ABCG2, PGGHG, DPY19L1, CNN3, TBX2, GPA33, TCF4, DDX3Y, CD302, STC2, MT3, NEBL, APLNR, TACC1, DYNLL1, ALDH3A2, NDRG4, BTBD3, ENPP4,
ABCD3, RTN2, MID1, TNNC1, RB1, MGLL, SUB1, ZNF589, E2F5, GMFB, RNF14, KLF13, VSIG4, RAP1GDS1, ADGRL3, EGFL6, CDO1, DTNA, CHI3L1, CHRNA1, CD93, RGS4, PNMA1, PTN, NDNF,
CDC42EP4, AHCYL1, ABAT, RHOF, TOX, SH3BGR, NLGN4X, SRGN, LMO3, TAGLN, NNMT, GABRA2, IFI44L, KRT20, NES, F2RL1, OLFM1, PTP4A2, TMEM176A, ST6GALNAC5, CLDND1, EDNRB, PPP2R2B, SMPDL3A, ANGPT1,
TMEM100, NRXN1, PEX2, RBFOX1, ANK2, CD14, CHST2, ZNF423, FABP7, SULT1B1, ADCY2, KCNN3, CH25H, CRYZL1, IPO5, SDC2, CLEC2B, SPATA20, KIAA0232, GPC3, CLCA4, S100A4, BMP2, PMP22, IFI44
